angiotensin II_mouse_suprarenal aorta_GSE17901_ligand:262
Mus musculus, Enrichr library Ligand Perturbations from GEO

Study: GSE17901
Set type: genes differentially expressed after treatment with a ligand
Resource: http://www.ncbi.nlm.nih.gov/geo/

Up-regulated or higher (370):
Mmp12, Rnf128, C3ar1, Calhm6, Klra8, Fgf16, Bcl2a1c, Tmem176a, Tlr7, Epyc, Ntsr2, Kmo, Lpcat2, Oas1b, Ahsp, Npl, Neurl3, Rgs1, Ccn5, H2-Oa, P2ry10, Gscdt, Mup6, Arhgap9, Hvcn1,
6330407A03Rik, Fam110c, Slc15a3, Nrap, Loxl2, Mt2, Tyrobp, Il10ra, Hal, Slc2a5, Tspan10, Gm14461, Csf2rb2, Gjb5, Aqp5, Cfi, Sirpa, Kcnj15, Ncf2, Hs3st2, Fcgr3, 5330430C04Rik, Ccl17, Dapl1, Itgb2,
Stat4, Itgax, Lca5l, C1qb, Dock2, Cotl1, Il6, Irf5, Thbs4, Snx20, Cst7, Gpnmb, Tgm1, Sorcs2, Jaml, Ltb4r1, Cd48, Adgre4, Lsp1, Srpx2, Lair1, Irf8, Havcr2, Traf3ip2os1, Fcgr1,
Gm5150, Mcoln2, Cyp2r1, Laptm5, Slc49a3, Lcn2, Trim54, Il2rg, Serpina3j, Cdca7l, Evi2a, BC021614, Lgals3, Cd200r1, Hcst, Nkd2, Plac8, Atp6v0d2, Cd180, Bcl2l10, Lars2, Traf3ip3, Timp1, Gla, Slc37a2,
Tnmd, Nlrc4, Lctl, Plek, Bcl2a1b, Il33, Klrb1b, Chil4, Ear3, Fpr1, 9530013L04Rik, Treml6, Chil3, Fcgr2b, Dpep2, Myo1f, F10, Aif1, Gal3st4, Stra6l, Prss46, Fap, Psma8, Fcer1g, Kctd14,
Ly9, Aoc1, Slfn9, Sfrp1, Bmper, Fgd3, Amz1, Otulinl, F730043M19Rik, Wfdc21, Cd300lf, Ccn4, Cxcr6, Prnd, Gpr65, Apobec1, Gdf6, Cd53, Ms4a6d, Mmp8, Tnfsf8, Gngt2, Pdpn, Pbp2, Aldh1b1,
Col3a1, Tlr1, Tmem132e, Sdf2l1, Trem2, Hck, Tnfsf13b, Abcg1, Col1a1, Cd72, Fcgr4, Cnr2, Gpr171, Wfdc17, Smim3, Lhfpl2, Dnm3os, Lyzl4, Ptx3, Gapt, Nlrc3, Klra21, Klrd1, Or4c12b, Arhgap30,
Myf6, Slc22a13, A630026N12Rik, Crtam, Igkv10-96, Lag3, Rubcnl, Irf4, Adam8, Serinc2, Cd84, 2900002J02Rik, Igf1, Gpr88, Slc7a2, Col8a2, Mefv, Zmynd15, Saa4, Cd7, Pira1, Creb3l3, Clec7a, Pilra, Ren2,
Lilrb4a, Il7r, Napsa, Fut4, Igsf6, Spaca7, C6, Ccl8, Bub1, Tent5c, Cthrc1, Tnfaip8l2, Clec1b, BB217526, A430068E04Rik, Tlr6, Htr2b, Saa3, Fbxl13, Lgmn, Trim10, Lpxn, Cd52, Sash3, Lyz1,
Galr2, A630081D01Rik, Cyp4a14, Cxcl14, Rab38, Spp1, Ptges, Pld4, Sla, Btla, Sh3bp2, Stab2, Lox, Fasn, Tnfrsf26, C130036L24Rik, Rnase6, Ccl9, Cd3d, Wfdc18, Cxcl16, Treml4, Ccr7, Zc3h12d, Fst,
Fmod, Ltbp2, Mmp13, Scart1, Cyp1b1, Nckap1l, Loxl3, Arhgap45, Ms4a7, AF251705, Scgb3a1, Gbx2, Cxcr3, Syk, Matn4, Crlf1, Tnn, Cybb, Ephx3, Sphk1, A730008I21Rik, Mpeg1, Was, Zfp185, Il18bp,
Lrrc25, 4921509J17Rik, Hpse, Epsti1, Cd5l, Il21r, Lum, Cmtm2a, Gimap3, Ckap2l, Col1a2, Ptpn22, Nxpe5, Anxa8, Ikbke, Soat1, Tnfrsf11b, Ecrg4, Klra23, Cd27, Ciita, Lyz2, Agxt, Cd300ld, Glipr1,
Aldh1a2, Ctss, Aph1c, Lat2, E430022E14Rik, Cd22, Ddit4l, Slamf8, Cemip, Cyp2f2, Clec4n, 6030422H21Rik, Iglv1, Vav1, Slamf7, Vsig4, 5830400J07Rik, Mup5, Lilra6, Aoah, Col8a1, Hk3, Thbs1, Esm1, Dio3,
Adamts4, Ly86, Igfbp2, Ccr2, Cd83, Ccr5, Slc4a1, C4b, Trav14n-1, Mtarc1, Lcp1, Ccdc89, Pmaip1, F7, B9d1os, Hpgds, Il18r1, Cyp26a1, Ndnf, Msr1, Ccnb1, Cldn11, Fgf18, Ncf1, Arl11,
Fgr, Cxcr5, Selplg, Itga11, Mmp14, Lypd1, Arhgap25, Blnk, Serpina3g, Atp4b, Olr1, Trim5, Ddx60, Igkv6-14, Col5a2, Trav12n-2, Arsi, Btk, Sele, Clec4d

Down-regulated or lower (230):
Slc22a6, Stum, A930003O13Rik, Amer3, Hoxd10, C2cd4b, Hcrtr1, Ctnna2, Mast1, Kcnmb1, Astn1, Sv2a, Mslnl, Syt17, Asb5, Jazf1, Slc47a1, Ltk, Bbox1, Hlf, Hhip, Degs2, Kcnn2, Rnf182, Eya1,
Elavl4, Muc2, Tff2, Ifi202b, Tmem121b, Reg3a, Acot1, Fam163a, Rab3b, Gpld1, Nap1l2, Hoxa11, Popdc1, Oas1d, Gria1, Ndp, Pwwp3b, Clca1, Ddc, Syt5, Plek2, Hes5, Scin, Krt9, Krtap9-3,
Fam81a, Pask, Pip5k1b, Kcnip4, Dnajc6, Vstm2b, Rfx8, Agr2, Nalf1, Fstl5, Ankdd1a, Sh3rf2, D630004D15RIK, Perp, Nr1d2, 1700083H02Rik, Tmem200a, Cxcl2, Crtac1, Pcp4, Kcnk9, Slc10a4, Gap43, Hmx1, Mrgprb2,
Phex, Dbp, Tagln3, Sertm1, Tmem47, Gdap1, Fam50a, Nefl, Pirt, Srgap3, Glrb, Or10j27, Slc35d3, 9430047L24Rik, Vip, Fbxl22, Slc5a7, Gk2, Lrr1, 2510017J16Rik, Snap25, Chrna3, Plppr4, Tcf23, Gnb3,
Avil, Cpne9, Atp2c2, Cnmd, E030030F06Rik, Mylk4, Srsf12, Rit2, 4932422M17Rik, Zfp354b, Bex1, Fam209, Fos, Ptchd3, Nefm, Pou5f1, Resp18, Grm3, Nxph2, Or1e1f, Gpr158, Marchf11, Fam47e, Tmem145, Hrh3,
Rfpl4, Slc22a1, Foxd1, Myrip, Plut, Entpd3, Scg5, Dpep3, Acot5, Fbll1, Cfap144, Sgk2, Fbxo30, Nrsn1, Cdh16, Galnt14, Minar2, Agrp, Myh7, Cplx1, Fhip1a, Txlnb, Bcan, Or2v2, Dync1i1,
Elavl2, Tspan8, Omg, Ppp2r2c, Dner, Dgkg, Omd, Gja6, Aldh3a1, Scg2, Areg, Nefh, Celf3, Filip1, Kap, Npy1r, Or1e35, Ciart, Hand1, Akr1b7, Il22ra1, Kcne5, Tram1l1, Rspo2, Add2,
Lrrn3, Eppk1, Otud7a, Heatr9, A130013F12Rik, Syt4, Rgs17, Cpne6, Ush1g, Snph, Gm16485, Zfp454, 4930539H15Rik, Sox30, Ppef1, Cartpt, Mtcl3, Cdkl5, Fmo3, Gdpd2, Casq1, Klk10, Spock3, Ina, Hao2,
Lratd1, Mycn, Nudt10, Smim43, Rufy3, Ckmt1, Dll3, Gal, Slc6a4, Dkk1, Sst, Syt1, Kcnk4, Adh7, Zcchc12, Frmpd1, Slc6a2, Cadps, B3galt5, Htr3b, Tmem130, Hes3, Snorc, Neu2, Lancl3,
Chd5, Slc18a2, Mab21l1, Syde2, Rimkla
